# Berberine (chloride hydrate)_LoVo

Organism: Homo sapiens
Source: Harmonizome dataset Tahoe Therapeutics Tahoe 100M Perturbation Atlas
Set type: drug perturbation
Association: gene-drug perturbation associations by differential expression of gene following drug perturbation
Measurement: gene expression by RNA-seq

Berberine (chloride hydrate) perturbation in LoVo cell line (Tahoe Therapeutics)

Increased expression (100):
- MDM2 (MDM2 proto-oncogene)
- GOLGA4 (golgin A4)
- TTC3 (tetratricopeptide repeat domain 3)
- AKAP9 (A-kinase anchoring protein 9)
- MON2 (MON2 regulator of endosome-to-Golgi trafficking)
- GARS1 (glycyl-tRNA synthetase 1)
- SLCO1B3 (solute carrier organic anion transporter family member 1B3)
- GFPT1 (glutamine--fructose-6-phosphate transaminase 1)
- NPM1 (nucleophosmin 1)
- TAF1D (TATA-box binding protein associated factor, RNA polymerase I subunit D)
- RBM25 (RNA binding motif protein 25)
- DYNC2I1 (dynein 2 intermediate chain 1)
- PLAC8 (placenta associated 8)
- DSCAM (DS cell adhesion molecule)
- RFX3 (regulatory factor X3)
- SETD5 (SET domain containing 5)
- NAP1L1 (nucleosome assembly protein 1 like 1)
- PABPC1 (poly(A) binding protein cytoplasmic 1)
- CALB1 (calbindin 1)
- BACE2 (beta-secretase 2)
- RBPJ (recombination signal binding protein for immunoglobulin kappa J region)
- PTPRG (protein tyrosine phosphatase receptor type G)
- ANKHD1 (ankyrin repeat and KH domain containing 1)
- P4HA1 (prolyl 4-hydroxylase subunit alpha 1)
- MYO6 (myosin VI)
- NKTR (natural killer cell triggering receptor)
- ZFC3H1 (zinc finger C3H1-type containing)
- SEC31A (SEC31 homolog A, COPII component)
- LGR5 (leucine rich repeat containing G protein-coupled receptor 5)
- IARS1 (isoleucyl-tRNA synthetase 1)
- TMEM41B (transmembrane protein 41B)
- HSP90B1 (heat shock protein 90 beta family member 1)
- ASCC3 (activating signal cointegrator 1 complex subunit 3)
- TMF1 (TATA element modulatory factor 1)
- LRRC1 (leucine rich repeat containing 1)
- CDK19 (cyclin dependent kinase 19)
- PTEN (phosphatase and tensin homolog)
- RIN2 (Ras and Rab interactor 2)
- LUC7L3 (LUC7 like 3 pre-mRNA splicing factor)
- CSTPP1 (centriolar satellite-associated tubulin polyglutamylase complex regulator 1)
- AFDN (afadin, adherens junction formation factor)
- GCC2 (GRIP and coiled-coil domain containing 2)
- DGKD (diacylglycerol kinase delta)
- UACA (uveal autoantigen with coiled-coil domains and ankyrin repeats)
- RAB6A (RAB6A, member RAS oncogene family)
- GDF15 (growth differentiation factor 15)
- CLINT1 (clathrin interactor 1)
- NCOR1 (nuclear receptor corepressor 1)
- EPRS1 (glutamyl-prolyl-tRNA synthetase 1)
- LUC7L2 (LUC7 like 2, pre-mRNA splicing factor)
- KMT2E (lysine methyltransferase 2E (inactive))
- ELF3 (E74 like ETS transcription factor 3)
- COPA (coat protein complex I subunit alpha)
- DDIT4 (DNA damage inducible transcript 4)
- MINDY2 (MINDY lysine 48 deubiquitinase 2)
- ANKRD11 (ankyrin repeat domain 11)
- NRDC (nardilysin convertase)
- SRP54 (signal recognition particle 54)
- YBX3 (Y-box binding protein 3)
- XPOT (exportin for tRNA)
- RBM39 (RNA binding motif protein 39)
- PNISR (PNN interacting serine and arginine rich protein)
- THOC2 (THO complex subunit 2)
- TRIM31 (tripartite motif containing 31)
- PRRC2C (proline rich coiled-coil 2C)
- MLEC (malectin)
- IGF2BP2 (insulin like growth factor 2 mRNA binding protein 2)
- IQGAP2 (IQ motif containing GTPase activating protein 2)
- WSB1 (WD repeat and SOCS box containing 1)
- ASNS (asparagine synthetase (glutamine-hydrolyzing))
- ACBD3 (acyl-CoA binding domain containing 3)
- ZCCHC7 (zinc finger CCHC-type containing 7)
- SLC35A3 (solute carrier family 35 member A3)
- BTBD9 (BTB domain containing 9)
- CEP95 (centrosomal protein 95)
- EZR (ezrin)
- ZNF292 (zinc finger protein 292)
- EPS8 (EGFR pathway substrate 8, signaling adaptor)
- CCPG1 (cell cycle progression 1)
- XPC (XPC complex subunit, DNA damage recognition and repair factor)
- EIF5B (eukaryotic translation initiation factor 5B)
- DDB2 (damage specific DNA binding protein 2)
- JMY (junction mediating and regulatory protein, p53 cofactor)
- ZNF638 (zinc finger protein 638)
- TOP2A (DNA topoisomerase II alpha)
- PAG1 (phosphoprotein membrane anchor with glycosphingolipid microdomains 1)
- SUCO (SUN domain containing ossification factor)
- CEMIP (cell migration inducing hyaluronidase 1)
- PIBF1 (progesterone immunomodulatory binding factor 1)
- SLC7A11 (solute carrier family 7 member 11)
- PRAG1 (PEAK1 related, kinase-activating pseudokinase 1)
- TBL1XR1 (TBL1X/Y related 1)
- TRPM7 (transient receptor potential cation channel subfamily M member 7)
- CARD16 (caspase recruitment domain family member 16)
- ESYT2 (extended synaptotagmin 2)
- UBR2 (ubiquitin protein ligase E3 component n-recognin 2)
- UBN2 (ubinuclein 2)
- ARF4 (ARF GTPase 4)
- ANP32B (acidic nuclear phosphoprotein 32 family member B)
- USO1 (USO1 vesicle transport factor)

Decreased expression (100):
- GAPDH (glyceraldehyde-3-phosphate dehydrogenase)
- CD55 (CD55 molecule (Cromer blood group))
- LMO7 (LIM domain 7)
- PDE4D (phosphodiesterase 4D)
- MYO1E (myosin IE)
- RPLP1 (ribosomal protein lateral stalk subunit P1)
- IL1RAPL1 (interleukin 1 receptor accessory protein like 1)
- KRT18 (keratin 18)
- ACTG1 (actin gamma 1)
- TPT1 (tumor protein, translationally-controlled 1)
- GPRC5A (G protein-coupled receptor class C group 5 member A)
- RPS23 (ribosomal protein S23)
- ITGA2 (integrin subunit alpha 2)
- RPL34 (ribosomal protein L34)
- ZSWIM6 (zinc finger SWIM-type containing 6)
- ANXA2 (annexin A2)
- RPLP2 (ribosomal protein lateral stalk subunit P2)
- RPS25 (ribosomal protein S25)
- HSP90AA1 (heat shock protein 90 alpha family class A member 1)
- MPRIP (myosin phosphatase Rho interacting protein)
- RPLP0 (ribosomal protein lateral stalk subunit P0)
- ITPRID2 (ITPR interacting domain containing 2)
- FRMD5 (FERM domain containing 5)
- LOC112694756 (uncharaterized LOC112694756)
- PHLDA1 (pleckstrin homology like domain family A member 1)
- RPL4 (ribosomal protein L4)
- PKM (pyruvate kinase M1/2)
- RPS13 (ribosomal protein S13)
- IMMP2L (inner mitochondrial membrane peptidase subunit 2)
- RPS19 (ribosomal protein S19)
- KRT8 (keratin 8)
- CEACAM5 (CEA cell adhesion molecule 5)
- RPS24 (ribosomal protein S24)
- FBXO11 (F-box protein 11)
- SERINC5 (serine incorporator 5)
- RPS21 (ribosomal protein S21)
- RPS16 (ribosomal protein S16)
- LPP (LIM domain containing preferred translocation partner in lipoma)
- STAT1 (signal transducer and activator of transcription 1)
- SP100 (SP100 nuclear body protein)
- MYO5B (myosin VB)
- RPS8 (ribosomal protein S8)
- DSG2 (desmoglein 2)
- RPL28 (ribosomal protein L28)
- TJP1 (tight junction protein 1)
- CATSPERB (catsper channel auxiliary subunit beta)
- CUX1 (cut like homeobox 1)
- HSP90AB1 (heat shock protein 90 alpha family class B member 1)
- RPL8 (ribosomal protein L8)
- RPS11 (ribosomal protein S11)
- THSD4 (thrombospondin type 1 domain containing 4)
- CLIC5 (CLIC family member 5)
- SLC12A2 (solute carrier family 12 member 2)
- OXSR1 (oxidative stress responsive kinase 1)
- IFI6 (interferon alpha inducible protein 6)
- EGFR (epidermal growth factor receptor)
- CTBP2 (C-terminal binding protein 2)
- INTS6 (integrator complex subunit 6)
- PARP14 (poly(ADP-ribose) polymerase family member 14)
- FHIT (fragile histidine triad diadenosine triphosphatase)
- RPS20 (ribosomal protein S20)
- LRRFIP1 (LRR binding FLII interacting protein 1)
- ABLIM1 (actin binding LIM protein 1)
- OAS3 (2'-5'-oligoadenylate synthetase 3)
- RPL12 (ribosomal protein L12)
- RPS27A (ribosomal protein S27a)
- RPS14 (ribosomal protein S14)
- PPP3CA (protein phosphatase 3 catalytic subunit alpha)
- RPS15 (ribosomal protein S15)
- UBC (ubiquitin C)
- RPS6 (ribosomal protein S6)
- RPL19 (ribosomal protein L19)
- HNRNPA2B1 (heterogeneous nuclear ribonucleoprotein A2/B1)
- RPS5 (ribosomal protein S5)
- ARIH1 (ariadne RBR E3 ubiquitin protein ligase 1)
- CCSER1 (coiled-coil serine rich protein 1)
- RACK1 (receptor for activated C kinase 1)
- RIMKLB (ribosomal modification protein rimK like family member B)
- DST (dystonin)
- CEACAM6 (CEA cell adhesion molecule 6)
- LDHA (lactate dehydrogenase A)
- EEF1A1 (eukaryotic translation elongation factor 1 alpha 1)
- DENND1A (DENN domain containing 1A)
- CTNNA1 (catenin alpha 1)
- RPL37 (ribosomal protein L37)
- KLF5 (KLF transcription factor 5)
- PSD3 (pleckstrin and Sec7 domain containing 3)
- SVIL (supervillin)
- TMSB10 (thymosin beta 10)
- RAB7A (RAB7A, member RAS oncogene family)
- HLA-B (major histocompatibility complex, class I, B)
- RPL27A (ribosomal protein L27a)
- EXT1 (exostosin glycosyltransferase 1)
- RPL32 (ribosomal protein L32)
- PATJ (PATJ crumbs cell polarity complex component)
- PALLD (palladin, cytoskeletal associated protein)
- BRIP1 (BRCA1 interacting DNA helicase 1)
- MYH14 (myosin heavy chain 14)
- EIF2AK2 (eukaryotic translation initiation factor 2 alpha kinase 2)
- RPS6KA5 (ribosomal protein S6 kinase A5)
